DPEP1
Homo sapiens, Harmonizome dataset CM4AI KOLF21J CRISPRi Gene Perturbation Atlas

dipeptidase 1 (renal). The protein encoded by this gene is a kidney membrane enzyme involved in the metabolism of glutathione and other similar proteins by dipeptide hydrolysis. The encoded protein is known to regulate leukotriene activity by catalyzing the conversion of leukotriene D4 to leukotriene E4. This protein uses zinc as a cofactor and acts as a disulfide-linked homodimer. Two transcript variants encoding the same protein have been found for this gene. [provided by RefSeq, Jan 2012] (NCBI Entrez Gene Database, 1800)

Set type: gene perturbation
Association: gene-gene perturbation associations by differential expression of gene A following perturbation of gene B
Measurement: gene expression by RNA-seq

Increased expression (219):
TACR2, TRIM72, RBM24, CHCT1, SPACDR, KLK5, EMP1, CXCR2, RIMBP2, TBX22, IGSF22, ATP2B3, CNTFR, HTR4, TTC16, TEX29, SULF2, LAMB4, SLC22A6, CYP26A1, GNAT2, IDI2, RDH16, LMX1B, SPRR2F,
ZNF831, TRIM15, RSPH6A, SPINK6, PKP1, INHBC, HEATR9, MYBPHL, CFHR3, CEMP1, SLC6A1, P2RY8, SRMS, DUXB, GNLY, CILP, HES7, SSTR5, KCNMB1, TRIM77, C11orf87, FGFR3, ZNF556, C9orf152, CD69,
LRG1, SIGLEC7, LILRB5, KRT23, OPRL1, GRXCR2, MRPL51, C8orf48, GALR2, ARHGAP36, FETUB, OR5V1, DOT1L, LRTM3, ODAPH, AJM1, CLXN, TBXT, ATP5F1A, OTOA, MYH1, MGAM, FNDC11, GARIN6, TENT5D,
SPATA31G1, SPMIP10, PRR20G, C17orf113, MDFIC2, GREP1, GLYATL1B, DNAAF6, KRABD1, FMO3, HTR3B, GZMM, TACSTD2, AXDND1, HPR, THPO, DAO, TNFRSF19, NXPE1, BARHL1, C1QL3, C6orf118, ABCA9, PICALM, SDR16C5,
SYT16, TAS1R1, OOSP1, BLNK, GSC, TRIO, ACKR2, CTAGE15, GCOM1, TDRD10, C16orf78, CREG2, APOC4, CLEC4F, TRIM55, SNAPC4, DYDC1, DNAH10, SUN3, LPAR5, ABHD1, FCN3, GP1BA, LRRC43, DNAJB13,
NIM1K, KCNA6, RPS24, PCDHGA3, SIGLEC15, VAV1, TAGAP, ATP10B, SH2D1B, ZNF835, GJC2, RIIAD1, UPK1B, RBM22, UTS2R, MCCD1, MUC16, VWA3A, ZCCHC18, CATIP, EGR3, TEX12, CFAP47, LRRC14, OPRK1,
GRAPL, EVPL, NOXRED1, TPPP3, MS4A12, IRX4, RBP4, ISLR2, ICAM2, GPRC5A, MMP10, FAM181A, CD8A, VWC2, CARD6, ATP6V0D2, CTDSP2, GPBAR1, DCAF8L2, AIPL1, POTEF, ASCL3, EFEMP2, SLX1A, ANKDD1B,
MRGBP, OSTN, TUBB1, RUNX3, DOK5, HLF, ZNRF2, PCDHGA7, CPLANE2, H3C4, CHD4, XPO7, RIOK3, FRMPD4, GRB14, TMEM132E, NOX1, TRIP4, SNX11, MICU2, ELOVL7, NDUFAF5, ERGIC3, TMEM213, THOC7,
RAB37, KIAA1671, BPNT2, TNK2, SNED1, ARPC5L, NRBP1, CACNA2D2, MVK, TMEM74, FBXL13, CACNB4, ZCCHC10, MIEF1, ZMAT4, MRPL58, EPDR1, H2BC7, HNRNPAB

Decreased expression (116):
- MAML3 (mastermind like transcriptional coactivator 3)
- SCARF1 (scavenger receptor class F member 1)
- ANXA9 (annexin A9)
- CLEC2L (C-type lectin domain family 2 member L)
- CYB561D1 (cytochrome b561 family member D1)
- MED12L (mediator complex subunit 12L)
- DGAT2L6 (diacylglycerol O-acyltransferase 2 like 6)
- SMC1A (structural maintenance of chromosomes 1A)
- FOXO6 (forkhead box O6)
- MFNG (MFNG O-fucosylpeptide 3-beta-N-acetylglucosaminyltransferase)
- SYTL5 (synaptotagmin like 5)
- PI16 (peptidase inhibitor 16)
- TMEM86A (transmembrane protein 86A)
- WFDC10A (WAP four-disulfide core domain 10A)
- CBFA2T2 (CBFA2/RUNX1 partner transcriptional co-repressor 2)
- NOD1 (nucleotide binding oligomerization domain containing 1)
- DUSP15 (dual specificity phosphatase 15)
- CPSF6 (cleavage and polyadenylation specific factor 6)
- LGALS9 (galectin 9)
- RPH3A (rabphilin 3A)
- RHOJ (ras homolog family member J)
- G6PC3 (glucose-6-phosphatase catalytic subunit 3)
- UEVLD (UEV and lactate/malate dehyrogenase domains)
- TET1 (tet methylcytosine dioxygenase 1)
- LCN10 (lipocalin 10)
- CC2D2B (coiled-coil and C2 domain containing 2B)
- COPG2 (coat protein complex I subunit gamma 2)
- FNDC7 (fibronectin type III domain containing 7)
- SARAF (store-operated calcium entry associated regulatory factor)
- KHDRBS1 (KH RNA binding domain containing, signal transduction associated 1)
- NTF4 (neurotrophin 4)
- BHLHE41 (basic helix-loop-helix family member e41)
- HLA-DOB (major histocompatibility complex, class II, DO beta)
- MAGI2 (membrane associated guanylate kinase, WW and PDZ domain containing 2)
- NTN5 (netrin 5)
- GGTA1 (glycoprotein alpha-galactosyltransferase 1 (inactive))
- GLDN (gliomedin)
- INSL6 (insulin like 6)
- CIROZ (ciliated left-right organizer protein containing ZP-N domains)
- GOLGA8K (golgin A8 family member K)
- PEAK1 (pseudopodium enriched atypical kinase 1)
- CER1 (cerberus 1, DAN family BMP antagonist)
- AFAP1L1 (actin filament associated protein 1 like 1)
- MRPL32 (mitochondrial ribosomal protein L32)
- CPED1 (cadherin like and PC-esterase domain containing 1)
- GNA12 (G protein subunit alpha 12)
- TMEM179 (transmembrane protein 179)
- RGS22 (regulator of G protein signaling 22)
- NLRC5 (NLR family CARD domain containing 5)
- CMC2 (C-X9-C motif containing 2)
- TNN (tenascin N)
- CLRN1 (clarin 1)
- PDE2A (phosphodiesterase 2A)
- SEC61A2 (SEC61 translocon subunit alpha 2)
- TM6SF1 (transmembrane 6 superfamily member 1)
- CNBD1 (cyclic nucleotide binding domain containing 1)
- GLE1 (GLE1 RNA export mediator)
- MIGA2 (mitoguardin 2)
- C9orf78 (chromosome 9 open reading frame 78)
- CITED2 (Cbp/p300 interacting transactivator with ED-rich tail 2)
- HMMR (hyaluronan mediated motility receptor)
- APOBEC3F (apolipoprotein B mRNA editing enzyme catalytic subunit 3F)
- GARIN1B (golgi associated RAB2 interactor 1B)
- AKR1E2 (aldo-keto reductase family 1 member E2)
- LRRC66 (leucine rich repeat containing 66)
- ECEL1 (endothelin converting enzyme like 1)
- KBTBD12 (kelch repeat and BTB domain containing 12)
- LAT (linker for activation of T cells)
- PLEKHA5 (pleckstrin homology domain containing A5)
- PARD3B (par-3 family cell polarity regulator beta)
- ANO5 (anoctamin 5)
- BICD1 (BICD cargo adaptor 1)
- FBN3 (fibrillin 3)
- NUDT7 (nudix hydrolase 7)
- KLHL22 (kelch like family member 22)
- GNB5 (G protein subunit beta 5)
- GOLGA2 (golgin A2)
- NOP16 (NOP16 nucleolar protein)
- SLC43A1 (solute carrier family 43 member 1)
- GLIS2 (GLIS family zinc finger 2)
- SBK2 (SH3 domain binding kinase family member 2)
- SLC35F6 (solute carrier family 35 member F6)
- JADE2 (jade family PHD finger 2)
- IQGAP3 (IQ motif containing GTPase activating protein 3)
- SLC35D1 (solute carrier family 35 member D1)
- PAPOLG (poly(A) polymerase gamma)
- STK40 (serine/threonine kinase 40)
- GORAB (golgin, RAB6 interacting)
- ZNF346 (zinc finger protein 346)
- CHD1 (chromodomain helicase DNA binding protein 1)
- CNOT8 (CCR4-NOT transcription complex subunit 8)
- MAPK15 (mitogen-activated protein kinase 15)
- PRR36 (proline rich 36)
- SLC13A5 (solute carrier family 13 member 5)
- BBOF1 (basal body orientation factor 1)
- SERPINF2 (serpin family F member 2)
- ICAM1 (intercellular adhesion molecule 1)
- PKM (pyruvate kinase M1/2)
- SPC24 (SPC24 component of NDC80 kinetochore complex)
- SPINT2 (serine peptidase inhibitor, Kunitz type 2)
- MLXIP (MLX interacting protein)
- H2BC21 (H2B clustered histone 21)
- LRRC27 (leucine rich repeat containing 27)
- JMY (junction mediating and regulatory protein, p53 cofactor)
- ZC3H10 (zinc finger CCCH-type containing 10)
- USP5 (ubiquitin specific peptidase 5)
- FAR1 (fatty acyl-CoA reductase 1)
- IL27RA (interleukin 27 receptor subunit alpha)
- SLC71A1 (solute carrier family 71 member 1)
- PROM1 (prominin 1)
- NOP53 (NOP53 ribosome biogenesis factor)
- POGLUT2 (protein O-glucosyltransferase 2)
- TMTC3 (transmembrane O-mannosyltransferase targeting cadherins 3)
- TSLIG2 (tRNA splicing ligase complex subunit 2)
- ATAD5 (ATPase family AAA domain containing 5)
- AKIRIN2 (akirin 2)
